Gene list: GSE149010_0_v_5_dars2_mouse
Species: Mus musculus (genes given as human orthologs)
Database: Harmonizome dataset RummaGEO Gene Perturbation Signatures
Description: k002000128 wt 1 heart ear tag abk sex ckmm cre wt/wt dars2 fl/wt age week vs k002000128 dars2 ko heart ear tag abk sex ckmm cre tg/wt fl/fl age 1 week (RummaGEO, )
Study: GSE149010
Link: https://rummageo.com/term-search?q=GSE149010
Set type: gene perturbation
Association: gene-gene perturbation associations by differential expression of genes across RNA-seq samples from NCBI GEO
Measurement: gene expression by RNA-seq

Increased expression (16):
MTHFD2, MYC, SLC6A9, C18orf54, SOAT2, IRS1, PHGDH, PRR32, PTGS1, GNAT2, N4BP2L1, ATF5, SLC7A3, SLC7A5, TFCP2L1, FAM227B
